Organism: Homo sapiens
Source: Harmonizome dataset LINCS L1000 CMAP CRISPR Knockout Consensus Signatures
Set type: gene perturbation
Association: gene-gene associations by differential expression of gene A following perturbation of gene B
Measurement: gene expression by L1000 assay

Increased expression (250):
RPS4Y1, ACKR3, PLCB1, CAMK2N1, PDE2A, PROM1, OLFM4, GATA2, FABP4, MMD, PCP4, SPARC, ARPP19, NRN1, PFKL, DLK1, RAD23B, LMO2, PBX1, ACSL5, LY75, TSPAN7, ALDH1A3, METRN, ALCAM,
RPA3, HS2ST1, FABP1, TMEM106B, GCA, LGR5, SORD, NDN, GALNT12, WWOX, PDP1, EIF5A, CHRDL1, STXBP2, SH3YL1, PLGRKT, TBX3, PEG3, TCIM, ANXA3, RFK, TCEAL9, PRIM1, MPO, THYN1,
CSRP3, NIPSNAP2, MSX1, TMOD1, COMMD8, GSTM3, CPOX, DAXX, LOXL1, DACH1, NUSAP1, ATXN1, LANCL1, AGR2, PPP2R3C, ENTPD1, PTCH1, GSTO1, MYO5C, PTGIS, TFF3, HMMR, TUBA1A, IDH2, NHS,
COL14A1, GYG1, FGFR3, KRCC1, ARID4A, SEC23A, PPM1H, RNF144A, CDH1, IFI44, TMSB15A, PTPRN2, MUC16, UBE2E3, MNAT1, KLHL9, SRPX, CPVL, SPTSSA, BTG3, PLAGL1, MYBPC1, ACTA2, FEZ1, EIF1AY,
MDK, APOB, SPOCK1, GSTZ1, CRIP1, FNTA, DUSP22, GPM6B, GPSM2, GATD3, HSPA13, SORBS1, ACP6, NID1, HIRA, PCGF2, EPB41L4B, SLC26A2, FBLN1, SLC25A13, ZNF217, PRAME, PCNA, PTGS2, ERAP1,
ACTN1, GMDS, ENPP4, FAM111A, NPEPL1, MERTK, PSAT1, MFAP4, LYVE1, NTRK2, DAAM2, SELENOP, PIK3R1, FXYD3, ATP5MJ, ADRA2A, SIM2, TNFAIP2, LDB3, C1orf115, ZNF443, RHOT1, PPA2, NFE2L2, MANSC1,
FZD6, FCN1, ANKRA2, PLN, GOLGA7, PDIA3, FRAT2, DPYSL3, CST3, RPS5, DEK, VWF, BCL10, TIMM9, HSDL2, GABARAPL2, INPP5A, CDC45, KRT23, SMC2, AHSG, LYZ, HBB, PRPS2, ENOPH1,
AFP, TYRP1, STK3, CXADR, FCGR3B, PLPBP, RPS6KA2, ARFGAP3, PSME1, QKI, DKK3, COL18A1, SUB1, DMD, LDLRAD4, GARS1, FBN1, DES, PPP2R5C, CLDN10, AKAP7, HDAC4, MGST2, DPT, MECOM,
PIP4K2A, RMDN1, FGR, NR1D2, SLC15A2, TMEM100, PKIA, CCP110, PEA15, ASF1A, PIGP, GPM6A, TUBB6, CD93, STXBP6, CASP7, RFC5, DYNLT3, FERMT1, HEPH, C8orf33, TP53TG1, BLTP2, SNAP23, SPARCL1,
COL21A1, AK4, SLC35A5, TMEM268, ASPN, SLC5A6, IL15, DGLUCY, ACP3, RAD51AP1, UBR7, GPC3, ANKRD46, DERA, TRIM2, ATG3, NUP37, TIPRL, SCUBE2, CCNB2, HYOU1, ABHD10, HERC5, PRKCB, COPS4

Decreased expression (250):
MMP1, AQP3, CHI3L1, CEACAM6, CPM, BAMBI, PLAAT3, S100A10, BBOX1, CXCL13, MAP7, NEFM, CTSZ, KRT14, SPRED2, XIC, P3H2, SERPING1, PAPSS2, BMP2, CA12, TRIP6, DIPK1A, HSPA1A, AZGP1,
CRYAB, GAL, TMEM176B, MBOAT7, PHLDA2, FLRT3, CYB561, IPO13, OPN3, AK1, POSTN, PPFIBP1, SLC2A5, TUBA4A, EHD2, RETREG1, HLA-DQA1, PLK1, TIMM22, RGS16, HMGCS1, COXFA4L2, PLK2, NOTCH2NLA, CAPG,
EMP3, RELB, HSPB8, OLFML2A, HOXC10, FUT1, UCHL1, WASHC4, DPP4, SLC4A4, GLA, ENAH, SLC35D1, AHR, PEG10, PON3, NR4A2, LAT2, CYP27B1, HSPA2, PLAAT4, PERP, TNFAIP6, PDZK1IP1, CITED2,
GAREM1, NMB, GSTP1, RFTN1, FMO2, AKR1C2, POU2AF1, ANGPTL4, S100A11, AHNAK, KIF5B, RBM34, TIMP4, TUBB2B, SLC16A4, H2BC5, LSR, KRT17, TIMP1, HSPB1, LRP2, KLHDC8A, TLK2, GALNT14, SLC38A1,
SLC17A3, BTF3P11, ZFP36, BHMT2, CD79B, TMEM255A, RND3, INPP4B, CD37, SLC2A6, ECM1, MED13, SKIC2, KRAS, BTG1, TMEM176A, DNAJB2, NEU1, PIM2, NDRG1, CGA, VAMP8, MVP, CYB5A, SCPEP1,
LYN, SERPINB2, ZNF91, FNDC3B, ADAM10, CEBPA, KRT15, LTB, HOXC6, AMDHD2, FABP7, TENT5A, NPIPB3, ECHDC3, CTSD, MTF2, CD177, KLF6, IL6R, PPP1R15A, IER5, STAT6, LSM5, DDX11, SMPDL3A,
SOWAHC, DENND1B, AKAP9, DYNC1LI2, CDA, YWHAH, MICAL1, ARHGEF28, USP47, RNF128, ACSL1, SNRNP70, ST6GALNAC2, TNS3, ETFB, EML3, ARSL, ZNF160, KCNS3, KCNK5, SERPINE2, KANSL1L, HOPX, DRAM1, SEL1L3,
RRAGC, DKFZP586I1420, CAPN2, SPATA20, GADD45A, VAMP1, JMJD6, MET, KPNB1, SFTPD, ANGPT1, NXF3, SLC39A8, IFITM3, ACIN1, NNMT, SFRP4, CSPP1, PFKFB3, IL7R, RNF19B, ATP1B1, RPRD2, NOL3, MMP3,
EIF4G3, CDH16, DCHS1, RTN4, FSD1, IFITM2, ADM, CCL18, NELL1, TFPI, CD81, SPATS2L, LITAF, U2AF2, DNAJC2, ALOX5AP, TRIB2, SEC62, MATN2, PTPRC, OSBPL9, ACLY, BCL3, OLR1, EPS8L2,
SPRR3, PRODH, MT1E, NTRK1, RARRES2, ALOX15B, P2RX5, PLA2G2D, ALDH8A1, PRDX1, VPREB3, CD79A, NRG1, ZC3H12A, NOP2, RAB17, BHMT, DMTF1, CXCL9, DTNA, NDUFA3, MARCHF6, PNMA2, RIN2, ZNF611

Gene set: ATP13A3
ATPase type 13A3. ATP13A3 is a member of the P-type ATPase family of proteins that transport a variety of cations across membranes. Other P-type ATPases include ATP7B (MIM 606882) and ATP7A (MIM 300011).[supplied by OMIM, Aug 2008] (NCBI Entrez Gene Database, 79572)
Link: https://ncbi.nlm.nih.gov/gene/79572
